Organism: Homo sapiens
Source: Enrichr library LINCS L1000 Chem Pert
Set type: genes differentially expressed after treatment with a drug or compound
Resource: https://clue.io/

Up-regulated or higher (157):
ABCF3, ABCG1, ABHD17A, ACBD3, ADAMTS1, ALDOC, ALOX5AP, AMDHD2, ARHGEF18, ASCL1, ATG2A, ATP10D, ATP1B1, ATP6V0C, ATP6V0D1, ATP6V1D, BNIP3L, BTG2, CALM1, CAP1, CASP9, CCL4, CCND3, CD55, CD81,
CD9, CDK5RAP3, CDKN1C, CHGB, CITED2, CLDN3, CPM, CSRP1, CX3CR1, CXCL5, DCTN3, DDOST, DHX40, DNM1, DRAP1, DRC9, DUSP6, EGR1, ENPP4, ETV5, FAM117A, FAM50A, FLNA, FOXO4, FUCA1,
FZD2, G6PD, GLA, GM2A, GNA11, GNAI2, GNG7, GNS, GPAA1, GPATCH8, GPR137B, GRN, GSTP1, GULP1, GUSBP3, H1-2, H2AC6, H2BC12, H2BC12L, H2BC5, H2BC6, H2BC7, H3C10, H4C8, HBP1,
HLA-B, HLA-E, HMG20B, HSPA1A, ID2, IER2, IFI6, IFIT1, IFT27, ISG15, JARID2, JUNB, KCTD5, KRT17, LGALS1, LGMN, LIMCH1, LTBP3, MAGEB2, MAN2B1, MAP2K2, MAPT, MLF1, MMP7, MT1E,
MXI1, NEAT1, NEU1, OLFM4, ORMDL2, PCSK1N, PDCD6, PFKM, PLA2G15, PLPP2, POP5, PPARD, PRKAR2B, PRPF4, QPCT, RAB11FIP1, RGS2, RIOK3, RND3, RNF167, RNMT, RPL36, RPS6KA1, RTN2, RUNX3,
SCPEP1, SERPINE1, SHC1, SKAP2, SKIC2, SLC25A4, SLC46A3, SPINK2, SPINT2, SRGN, STAT1, STX1A, STXBP1, TACSTD2, TCTA, THEMIS2, TMCO1, TNFSF10, TPD52, TPM2, TUBA1A, TUBB2B, TUFT1, TUSC3, TXNIP,
UBE2S, UCHL1, VIM, WDTC1, WIPF2, YPEL5, ZDHHC11

Down-regulated or lower (195):
ERBB2, GBE1, RGCC, SLC2A1, ADM, MDK, PGM1, COL11A1, TYMS, ITGB5, SLC2A10, GSTO1, TMPO, MAP4K4, ZEB1, SYBU, XBP1, PPIF, SLCO4A1, CDK1, SLC25A15, ALDH3A1, AQP3, HNRNPD, SLC39A8,
ERAP1, SLC7A11, SLC27A2, ZMYND11, APOB, ALCAM, FABP1, POLE2, IGFBP1, AK4, MAST4, MYO5C, KEAP1, ANXA7, SELENBP1, HPD, CD1E, SEPHS1, SPTBN1, NSMAF, RAB15, HMGA2, ERBB3, AKR1C2, WEE1,
SUMO3, ACYP2, FGFR3, COL6A2, NELL2, DDX21, PAX6, SPR, PON2, PHACTR2, MXRA5, TM4SF1, S100A10, VGLL1, SERPINA6, RAD23B, IL1R1, ZBED1, DCTD, NEK3, UBE2C, ORM1, HNRNPAB, IPO5, TSPAN6,
RPIA, PSD3, CRYZ, ERO1A, GLDC, AKR1C1, CD99, TP53, APOBEC3B, MRPL15, CHD1L, RBP4, PAK2, PHF11, CERS2, DSG2, HNRNPA3, SORBS3, IGFBP7, IRAK3, CDC25A, PAH, ANXA4, SPTAN1, PAM,
PLK1, PAICS, ENC1, CXCL11, MAFF, ACAT2, SCUBE2, LYZ, AEBP1, AUTS2, SPRR3, SDC2, GUCY1B1, COL9A3, DMD, AKT1, ANXA1, ACAA2, SERPINB2, PLAGL1, SPARC, KANK1, PLOD2, FXN, TLCD3A,
CYP1A1, CCNA2, CD27, GPX2, PRKCH, MYC, CD93, EREG, SERPINF1, SLC16A1, IFRD2, DENND1B, DLK1, ADH1C, FHL2, FTH1, HMGB2, GLUD1, STAT6, SORBS2, RIOX2, SELENOP, SHMT2, ITIH2, STK26,
VCAN, F5, NETO2, RRM2, MRPL19, NBN, SERPINA1, HSPD1, S100P, APOA2, RHOBTB3, NME4, STEAP3, CAPN2, IRAK1, MUC16, KRT13, COL6A1, GZMB, CA12, TF, ALDH5A1, SYNCRIP, HDDC2, TNS3,
HMGCS2, ECPAS, ATIC, ROBO1, TTR, RCN1, FGG, GGH, LARP1, FOSL1, MSLN, AHSG, CAMK2N1, WWP1, COMT, COBLL1, AGT, ASGR2, GAS2, SERPIND1

Gene list: LJP007 HEPG2 24H-vorinostat-10
